Organism: Homo sapiens
Source: Enrichr library LINCS L1000 Chem Pert
Set type: genes differentially expressed after treatment with a drug or compound
Resource: https://clue.io/

Up-regulated or higher (125):
- PKLR (pyruvate kinase L/R)
- BAZ2A (bromodomain adjacent to zinc finger domain 2A)
- CGGBP1 (CGG triplet repeat binding protein 1)
- C5 (complement C5)
- SRPK3 (SRSF protein kinase 3)
- MYO1F (myosin IF)
- POP5 (POP5 ribonuclease P/MRP subunit)
- WNT7A (Wnt family member 7A)
- MBNL1 (muscleblind like splicing regulator 1)
- NRXN2 (neurexin 2)
- EP300 (EP300 lysine acetyltransferase)
- ZRSR2 (zinc finger CCCH-type, RNA binding motif and serine/arginine rich 2)
- ARHGAP33 (Rho GTPase activating protein 33)
- RPL23AP7 (ribosomal protein L23a pseudogene 7)
- PRX (periaxin)
- HSPH1 (heat shock protein family H (Hsp110) member 1)
- HSPA13 (heat shock protein family A (Hsp70) member 13)
- SLC29A1 (solute carrier family 29 member 1 (Augustine blood group))
- POLR2J (RNA polymerase II subunit J)
- PLS3 (plastin 3)
- SPPL2B (signal peptide peptidase like 2B)
- POLR3F (RNA polymerase III subunit F)
- ARHGAP35 (Rho GTPase activating protein 35)
- SERPINB3 (serpin family B member 3)
- ASB4 (ankyrin repeat and SOCS box containing 4)
- RGS5 (regulator of G protein signaling 5)
- CD55 (CD55 molecule (Cromer blood group))
- PTK2B (protein tyrosine kinase 2 beta)
- NPEPL1 (aminopeptidase like 1)
- RFPL2 (ret finger protein like 2)
- COCH (cochlin)
- CENPN (centromere protein N)
- AKAP13 (A-kinase anchoring protein 13)
- PRY (PTPN13 like Y-linked)
- SNAPC3 (small nuclear RNA activating complex polypeptide 3)
- ZNF84 (zinc finger protein 84)
- PODXL (podocalyxin like)
- ZNHIT1 (zinc finger HIT-type containing 1)
- ZNRF4 (zinc and ring finger 4)
- PRR5 (proline rich 5)
- ERC2 (ELKS/RAB6-interacting/CAST family member 2)
- ZP2 (zona pellucida glycoprotein 2)
- RHOV (ras homolog family member V)
- SQLE (squalene epoxidase)
- KCNK7 (potassium two pore domain channel subfamily K member 7)
- MACF1 (microtubule actin crosslinking factor 1)
- DTL (denticleless E3 ubiquitin protein ligase adapter)
- ITFG2 (integrin alpha FG-GAP repeat containing 2)
- PLXDC1 (plexin domain containing 1)
- LEF1 (lymphoid enhancer binding factor 1)
- KAT7 (lysine acetyltransferase 7)
- EDA2R (ectodysplasin A2 receptor)
- ZNF783 (zinc finger protein 783)
- PPP1R14B (protein phosphatase 1 regulatory inhibitor subunit 14B)
- IGF1R (insulin like growth factor 1 receptor)
- GNA15 (G protein subunit alpha 15)
- ZNF839 (zinc finger protein 839)
- RPA1 (replication protein A1)
- SLC3A2 (solute carrier family 3 member 2)
- TCF7 (transcription factor 7)
- SOX11 (SRY-box transcription factor 11)
- RPL31 (ribosomal protein L31)
- ZPBP (zona pellucida binding protein)
- ZNHIT6 (zinc finger HIT-type containing 6)
- SOD2 (superoxide dismutase 2)
- PODNL1 (podocan like 1)
- PLSCR4 (phospholipid scramblase 4)
- SRC (SRC proto-oncogene, non-receptor tyrosine kinase)
- RFX1 (regulatory factor X1)
- ZNHIT2 (zinc finger HIT-type containing 2)
- APOB (apolipoprotein B)
- LIMCH1 (LIM and calponin homology domains 1)
- SERPINB13 (serpin family B member 13)
- POLR1HASP (POLR1H antisense, pseudogene)
- SLC38A6 (solute carrier family 38 member 6)
- LOXL1 (lysyl oxidase like 1)
- PLP1 (proteolipid protein 1)
- ATXN7L1 (ataxin 7 like 1)
- ITCH (itchy E3 ubiquitin protein ligase)
- SIKE1 (suppressor of IKBKE 1)
- DNAH9 (dynein axonemal heavy chain 9)
- ERGIC3 (ERGIC and golgi 3)
- APEH (acylaminoacyl-peptide hydrolase)
- PTMA (prothymosin alpha)
- PLSCR2 (phospholipid scramblase 2)
- OGT (O-linked N-acetylglucosamine (GlcNAc) transferase)
- PLXNA1 (plexin A1)
- ATG12 (autophagy related 12)
- PLVAP (plasmalemma vesicle associated protein)
- HEMK1 (HemK methyltransferase 1, mitochondrial release factors N(5)-glutamine)
- SSTR3 (somatostatin receptor 3)
- SPINK2 (serine peptidase inhibitor Kazal type 2)
- KHDRBS3 (KH RNA binding domain containing, signal transduction associated 3)
- SLC22A5 (solute carrier family 22 member 5)
- SRGN (serglycin)
- BCAS3 (BCAS3 microtubule associated cell migration factor)
- RREB1 (ras responsive element binding protein 1)
- TGM2 (transglutaminase 2)
- KCNF1 (potassium voltage-gated channel modifier subfamily F member 1)
- MELK (maternal embryonic leucine zipper kinase)
- CLN3 (CLN3 lysosomal/endosomal transmembrane protein, battenin)
- ANKRD12 (ankyrin repeat domain 12)
- RNASEH2A (ribonuclease H2 subunit A)
- SPN (sialophorin)
- ADRA1A (adrenoceptor alpha 1A)
- GAS2 (growth arrest specific 2)
- STUB1 (STIP1 homology and U-box containing protein 1)
- CASKIN2 (CASK interacting protein 2)
- CD81 (CD81 molecule)
- CDHR1 (cadherin related family member 1)
- EN1 (engrailed homeobox 1)
- SLC17A2 (solute carrier family 17 member 2)
- SNHG20 (small nucleolar RNA host gene 20)
- SLC30A10 (solute carrier family 30 member 10)
- WSB2 (WD repeat and SOCS box containing 2)
- IFNA2 (interferon alpha 2)
- SLC22A1 (solute carrier family 22 member 1)
- CDC42EP1 (CDC42 effector protein 1)
- ZNF93 (zinc finger protein 93)
- NQO2 (N-ribosyldihydronicotinamide:quinone dehydrogenase 2)
- RPL18 (ribosomal protein L18)
- REEP4 (receptor accessory protein 4)
- RSU1 (Ras suppressor protein 1)
- ERAP1 (endoplasmic reticulum aminopeptidase 1)
- SLC38A7 (solute carrier family 38 member 7)

Down-regulated or lower (22):
AANAT, ALPL, B4GALT7, BCAT2, CCDC33, CCDC40, CD3E, CDC14B, CLDN14, CLSTN1, CYP51A1, DCP1A, DHDDS, DPY19L2P2, DSG2, EVPL, GFAP, HGF, HLA-DRA, LINC00574, NRG1, P2RY14

Set: CPC019 HEPG2 6H-BRD-K60070073-10.0
